Organism: Homo sapiens
Source: Enrichr library Drug Perturbations from GEO
Set type: genes differentially expressed after treatment with a drug or compound
Resource: http://www.ncbi.nlm.nih.gov/geo/

Up-regulated or higher (174):
ABL2, ADD3, ADM, AKR1B1, AKR1B10, AKR1C1, AKR1C2, AKR1C3, ALDH1A3, ALDH3A1, ALDH3A2, ANKRD1, ANXA10, ARL5B, ASS1, ATF3, ATF4, AVPI1, AZIN1, BAG3, BCL10, BID, BIK, BNIP3, BNIP3L,
C11orf96, C12orf57, C3, CCL20, CCNL1, CD109, CDKN1A, CEBPB, CFH, CFHR1, CHIC2, CHMP1B, CLK1, CSRNP1, CT83, CXCL1, CXCL8, DDIT3, DDIT4, DEDD2, DHRS3, DNAJB1, DSP, DUSP2, DUSP5,
EGLN1, EGR3, EID3, EIF1, EPHA2, ERRFI1, ETS1, FADS1, FAM13B, FEM1C, FHL2, FOSL1, FTH1, GABARAPL1, GADD45A, GADD45B, GADD45G, GCLM, GEM, GPRC5A, H2AC19, HK2, HMGCS1, HMOX1, HSPA1A,
HSPA1B, HSPA6, ID2B, IER5, IFI27, IFI6, IFITM1, IGFBP6, IL1A, IL6, IMPA2, KDM7A, KLF10, KLRC1, LAMB3, LGALS3BP, LINC00304, LOC100133660, LOC100505584, LUM, LXN, MAFF, MAFG, MAFK, MAP1LC3B,
MIR22HG, MOAP1, MT1E, MT1F, MT1H, MT1HL1, MT1X, MT2A, MUC16, MX1, MXI1, MYADM, MYO5C, NAB2, NDRG1, NFKB1, NORAD, NQO1, NUPR1, OSMR, PCOLCE, PDK1, PFKFB3, PHGDH, PIGA,
PIR, PLCXD3, PMAIP1, PNPLA8, PPL, PPP1R15A, PSCA, PSMB9, PSME1, RARRES2, RCN1, RGS2, RND3, RNF217, RNMT, RSL24D1, SDC4, SDE2, SEC24A, SELENOK, SERTAD1, SERTAD2, SIAH2, SLC30A1, SLC47A1,
SLPI, SNIP1, SOWAHC, SPINK4, SRSF6, SRXN1, SULF2, TCEAL9, TMEM135, TMEM45B, TNFRSF10B, TOP2B, TRIB3, TUFT1, UBC, UBL3, VEGFA, VPS37B, YPEL5, ZBTB2, ZC3H12A, ZFAND2A, ZNF331, ZSWIM6

Down-regulated or lower (426):
ABHD10, ABHD15, ABHD17C, ABRAXAS2, ACTC1, ACTR5, ADAMTS15, ADGRG2, ADPRS, ADRB2, ALKBH2, AMD1, ANKRD17, ANKRD46, ANKRD49, ARL4A, ARMCX1, ARMCX2, ARRDC3, ARSJ, ASB8, ASF1B, ASPM, ASTE1, AURKA,
B4GALT4, B4GALT5, BAG4, BAMBI, BANF1, BANP, BBS12, BCDIN3D, BMP4, BMPER, BORA, BRD2, C14orf119, C1orf74, C2orf69, C5orf34, C6orf120, CCDC12, CCDC51, CCNA2, CCND1, CCNE2, CCNF, CDC25A, CDCA2,
CDCA3, CDCA8, CDK12, CDK2AP2, CDKN1B, CENPA, CENPL, CHAMP1, CHD8, CHPF2, CHST14, CKAP2L, CLK2, CMKLR2, CMTR2, CNEP1R1, COIL, CPT2, CSTF1, CTR9, CXCR4, CYP1B1, CYREN, DBF4, DBR1,
DCBLD1, DCLRE1B, DCP1B, DDX20, DEPDC1, DEPDC1B, DEPDC7, DHX9, DIO2, DKK1, DNAAF2, DNAJB14, DOLK, DUSP6, E2F8, EDEM3, EEIG2, EFNA1, EFNA4, EGR1, EID2, EIF4G1, ELF1, ELOA, ELP5,
ENC1, EPRS1, ERCC6L, ERLIN1, ESF1, ETAA1, EXO5, EXOC8, EXOSC4, FADD, FAM111B, FAM217B, FAM220A, FAM50B, FAM86B1, FASTKD3, FASTKD5, FBN1, FBXL5, FBXO5, FEN1, FJX1, FKBPL, FOXQ1, FZD2,
GAS1, GAS2L3, GEMIN2, GEMIN4, GEMIN5, GEMIN6, GEMIN7, GINS1, GINS3, GLIPR2, GNAI2, GOLGA5, GORAB, GPAM, GPATCH1, GPR37, GREM1, GTF2E1, GTF3C4, H4C3, HAPSTR1, HASPIN, HAUS3, HERPUD2, HEXIM2,
HHEX, HJURP, HMG20A, HMGCR, HMGXB4, HOXA10, HPDL, HRCT1, HYAL2, ID1, ID3, IFIT1, IL7R, IMP3, INAVA, INTS2, INTS5, IRF2BPL, IRX3, ISCA2, ISL1, ITGA5, IWS1, KANK4, KANSL2,
KBTBD6, KBTBD7, KCNJ18, KCTD6, KHDC4, KIF15, KIF18A, KIF18B, KIF2C, KIFBP, KLHL13, KLHL15, KNOP1, KNSTRN, KTI12, LCMT2, LCN2, LEMD3, LEO1, LIAS, LIPT1, LOC100507248, LOC100509683, LOC100510525, LPCAT1,
LSM10, LSM6, LURAP1L, MAMDC2, MAP3K21, MAP3K5, MAP4K3, MAP7, MARS2, MAT2A, MCAM, MCAT, MEN1, MEPCE, METTL13, METTL18, MFAP1, MFAP5, MGAT2, MINPP1, MIS18BP1, MKNK2, MN1, MOGS, MPHOSPH10,
MRM2, MRPL44, MRPS2, MTERF1, MTERF3, MTFMT, MTFR2, MTLN, MTPAP, MTRES1, MYC, MYL9, NACC2, NAT1, NAT10, NBPF20, NCAPD2, NDC80, NIF3L1, NKRF, NME6, NPR3, NR2F2, NRAV, NRIP1,
NUFIP2, NUSAP1, OXSM, PABPC4L, PALB2, PANK1, PAPSS2, PDCD7, PDIK1L, PET117, PEX11B, PEX12, PGAP4, PGBD1, PGBD3, PHETA2, PHF23, PIAS1, PIGC, PITX2, PLK1, PLPP3, POC5, POLG2, POLR1C,
POMGNT2, POP1, POP7, PPIG, PPP1R10, PPP1R8, PPP4C, PPRC1, PPWD1, PRAG1, PRMT6, PRPF4, PRR15, PSRC1, PUDP, PUM1, PUM2, PUS1, PUS3, PWWP2A, RAD21, RANBP6, RBM25, RDH14, RFWD3,
RHOBTB1, RIOX1, RMI1, RNF111, RNF145, RNF146, RPP14, RPP25, RPP38, RPUSD2, RRS1, RSBN1L, RSPO3, RSPRY1, RTL6, RUMY4, RUNDC1, S100PBP, SAC3D1, SACK1D, SCO2, SEC24B, SELENOW, SGK1, SGO2,
SH3BGRL3, SKP2, SLC16A14, SLC19A2, SLC26A2, SLC61A1, SLF1, SLITRK5, SMG8, SNAI2, SOCS5, SOCS6, SPDL1, SPINK6, SPSB2, SS18L2, STIL, STRIP1, SUPT16H, SURF6, SUV39H1, SYNC, TACC3, TAF5, TARS2,
TBC1D2, TBCC, TBCCD1, TFB1M, TGFBR3, TGS1, THAP10, THAP7, TIGD2, TIGD5, TIMM29, TIMM9, TLCD1, TM2D3, TMEM101, TMEM115, TMEM138, TMEM177, TMEM185B, TMEM203, TMEM250, TMEM60, TMTC3, TNFRSF1A, TNFRSF21,
TNNC1, TOB1, TOE1, TOGARAM1, TOP1, TOP2A, TOPORS, TOR3A, TP53RK, TPRG1L, TRAPPC1, TRIM27, TRIM32, TRIM59, TRMT1L, TRMT5, TSHZ1, TTC4, TTI1, TTI2, TTK, TUBD1, TWIST1, TXNIP, UBN1,
UGCG, UHRF2, UNC50, UQCC4, URB2, USP10, UTP23, VANGL1, WBP1L, WDR89, YTHDF1, ZBED8, ZBTB9, ZFYVE21, ZMYM1, ZMYND19, ZNF195, ZNF200, ZNF217, ZNF232, ZNF286B, ZNF581, ZNF680, ZNF689, ZSCAN29,
ZYG11B

Set: CasIIgly 144221079 human GSE41827 sample 3130
Study: GSE41827
